CPC010 HEPG2 6H-BRD-A45657137-10.0
Homo sapiens, Enrichr library LINCS L1000 Chem Pert

Set type: genes differentially expressed after treatment with a drug or compound
Resource: https://clue.io/

Up-regulated or higher (83):
- COPZ1 (coat protein complex I subunit zeta 1)
- MPP3 (MAGUK p55 scaffold protein 3)
- ARHGAP35 (Rho GTPase activating protein 35)
- TBC1D1 (TBC1 domain family member 1)
- INF2 (inverted formin 2)
- CMAS (cytidine monophosphate N-acetylneuraminic acid synthetase)
- LRRC14 (leucine rich repeat containing 14)
- HAVCR1 (hepatitis A virus cellular receptor 1)
- ACLY (ATP citrate lyase)
- ABCD3 (ATP binding cassette subfamily D member 3)
- KCNK5 (potassium two pore domain channel subfamily K member 5)
- PPP1CA (protein phosphatase 1 catalytic subunit alpha)
- TM2D3 (TM2 domain containing 3)
- RREB1 (ras responsive element binding protein 1)
- PPP1R14B (protein phosphatase 1 regulatory inhibitor subunit 14B)
- KLHL26 (kelch like family member 26)
- GRIN1 (glutamate ionotropic receptor NMDA type subunit 1)
- ZNF821 (zinc finger protein 821)
- ZNF79 (zinc finger protein 79)
- IFNGR1 (interferon gamma receptor 1)
- ACAA2 (acetyl-CoA acyltransferase 2)
- PWP1 (PWP1 homolog, endonuclein)
- ADAM23 (ADAM metallopeptidase domain 23)
- PSMB1 (proteasome 20S subunit beta 1)
- PPP1R13L (protein phosphatase 1 regulatory subunit 13 like)
- ZNHIT3 (zinc finger HIT-type containing 3)
- DLEC1 (DLEC1 cilia and flagella associated protein)
- NTRK2 (neurotrophic receptor tyrosine kinase 2)
- GABPB1 (GA binding protein transcription factor subunit beta 1)
- PKLR (pyruvate kinase L/R)
- ZNHIT6 (zinc finger HIT-type containing 6)
- OGT (O-linked N-acetylglucosamine (GlcNAc) transferase)
- ZNF787 (zinc finger protein 787)
- FBXO24 (F-box protein 24)
- TSKU (tsukushi, small leucine rich proteoglycan)
- DIPK1A (divergent protein kinase domain 1A)
- NPAS2 (neuronal PAS domain protein 2)
- NSUN6 (NOP2/Sun RNA methyltransferase 6)
- MPZL1 (myelin protein zero like 1)
- MYCBP2 (MYC binding protein 2)
- PTPRJ (protein tyrosine phosphatase receptor type J)
- KRT6A (keratin 6A)
- KCNA3 (potassium voltage-gated channel subfamily A member 3)
- NCAPD2 (non-SMC condensin I complex subunit D2)
- NUP214 (nucleoporin 214)
- DTNA (dystrobrevin alpha)
- NR0B1 (nuclear receptor subfamily 0 group B member 1)
- CFAP68 (cilia and flagella associated protein 68)
- HFE (homeostatic iron regulator)
- PNMA2 (PNMA family member 2)
- PSAP (prosaposin)
- NR3C1 (nuclear receptor subfamily 3 group C member 1)
- SULT1E1 (sulfotransferase family 1E member 1)
- AIPL1 (AIP like 1 HSP90 co-chaperone)
- IFNW1 (interferon omega 1)
- MARS1 (methionyl-tRNA synthetase 1)
- ALPK1 (alpha kinase 1)
- NR4A2 (nuclear receptor subfamily 4 group A member 2)
- KDM4A (lysine demethylase 4A)
- ZNHIT2 (zinc finger HIT-type containing 2)
- RAB3GAP1 (RAB3 GTPase activating protein catalytic subunit 1)
- IGHMBP2 (immunoglobulin mu DNA binding protein 2)
- PSG1 (pregnancy specific beta-1-glycoprotein 1)
- NUP88 (nucleoporin 88)
- EDA2R (ectodysplasin A2 receptor)
- FZD7 (frizzled class receptor 7)
- CUL4B (cullin 4B)
- ADAM17 (ADAM metallopeptidase domain 17)
- ZNF83 (zinc finger protein 83)
- AKAP13 (A-kinase anchoring protein 13)
- BAG3 (BAG cochaperone 3)
- SLC25A13 (solute carrier family 25 member 13)
- DTX2 (deltex E3 ubiquitin ligase 2)
- ATP6V0A1 (ATPase H+ transporting V0 subunit a1)
- ZNF783 (zinc finger protein 783)
- KNG1 (kininogen 1)
- IL12A (interleukin 12A)
- BRD3OS (BRD3 opposite strand)
- ATP2B3 (ATPase plasma membrane Ca2+ transporting 3)
- KCNK15 (potassium two pore domain channel subfamily K member 15)
- H2BC8 (H2B clustered histone 8)
- OR10J1 (olfactory receptor family 10 subfamily J member 1)
- NR0B2 (nuclear receptor subfamily 0 group B member 2)

Down-regulated or lower (44):
AQP1, GNAS, H3C11, ABCC3, GOLPH3, GAR1, ADGRB1, BCL2, ATXN7L1, RFX5, ASMT, CLDN11, CCDC93, ETV6, MYBL2, CD7, ERBB3, GDI2, OXCT1, APOC4, CPNE6, AKR1C1, CLDN7, ARHGAP35, ADCY2,
BAHD1, ERG28, PLK1, AMBN, ARHGAP25, CAPRIN1, FBLN1, ARFRP1, ACTG1, ILK, FAM135A, GTF2E2, IFNA2, CYP4F11, AP3S2, HCG4B, DEPDC5, FPGS, ADK
